Organism: Rattus norvegicus
Source: Enrichr library TG GATES 2020
Set type: genes differentially expressed in rat or human cells and tissues after a compound
Resource: https://toxico.nibiohn.go.jp/english/

Genes (1239):
2610008E11Rikl Aadat Aatf Abat Abca3 Abca8a Abcb1a Abcc3 Abcc4 Abcc6 Abcc8 Abhd1 Abhd2 Abhd5 Abitram Abtb1 Acaca Acadm Dap Acly Acot1 Acot12 Acot2 Acox2 Acsm2
Acss2 Acvr1c Adam17 Adamts7 Adar Adgrf5 Adhfe1 Adipor2 Adora2b Adtrp Aff1 Afg1l Afm Afp Agl Agmat Agmo Agtr1a Aimp2 Akr1b15 Akr1b7 Akr1c1 Akr1c3 Akr7a3 Akt2
Aldh1a1 Aldh1a7 Aldh5a1 Aldh9a1 Alg12 Alox15 Amfr Ammecr1l Amt Amy1 Anapc16 Angpt2 Angptl3 Ankhd1 Ankrd46 Anks4b Ano7 Anp32b Antxr2 Anxa4 Dao Apba3 Apbb3 Apela Apex1
Apmap Apoa4 Apol7a Apol9a Apon App Aqp7 Arap1 Arhgap12 Arhgap24 Arhgap42 Arhgef19 Arhgef26 Arl4c Arl4d Arl6 Arl6ip1 Arl6ip5 Arsk As3mt Asgr2 Asl Asns Aspdh Atg9a
Atosa Atp11a Atp1b1 Atp2a2 Atp2c1 Atp5if1 Atrn Atrnl1 Atxn7l1 Awat1 B2m Baat Bbox1 Bbs9 Bcar1 Bcl6b Bdh1 Bdh2 Bex3 Bhlha15 Bhlhe41 Bhmt2 Birc2 Bkgd Bltp1
Bmf Bmp8a Bola2 Bri3bp Brinp2 Btd Btg2 Btg3 C13h1orf115 C1h19orf12 C1h19orf47 C1h19orf48 C1qbp C1qtnf1 C1rl C2cd2 C2cd2l C5h1orf50 C5l1 C7h19orf25 Ca2 Ca3 Cabcoco1 Cadm1 Cadps2
Cant1 Capns1 Carhsp1 Cars2 Casp3 Casp8 CBM2 Ccdc134 Ccdc71 Ccdc86 Ccl21 Ccl26 Ccl3 Ccl4 Ccndbp1 Ccng2 Ccr1 Cd163 Cd1d1 Cd276 Cd44 Cd63 Cd82 Cd9 Cdca7
Cdh13 Cdip1 Cdkn1a Cdpf1 Cdr2 Ceacam1 Cebpz Cela1 Celf1 Ces1c Cfhr4 Cgn Cgref1 Chac1 Chd9 Chmp4c Chn2 Chpf Cideb Cinp Cited2 Ckm Cks1b Cks2 Clcn5
Clcn7 Cldn25 Cldn5 Clec1b Clec7a Clic4 Clk3 Clock Cma1 Cmtm6 Cmtm8 Cmya5 Cndp2 Cnksr1 Coasy Cog1 Cog4 Col18a1 Col1a1 Col1a2 Copg2 Coq10a COX20B Cpa2 Cplx1
Cpm Cpq Crcp Crebzf Creld2 Crem Crybg2 Crym Cryz Csnk1g3 Cspp1 Csrp1 Csrp2 Ctbs Ctdsp1 Ctnna2 Ctsc Ctsl Cux1 Cux2 Cxcl1 Cxcl14 Cxcl9 Cyb5r4 Cyp1a1
Cyp2a2 Cyp2c13 Cyp2d3 Cyp2d4 Cyp2f4 Cyp2j3 Cyp2t1 Cyp3a18 Cyp3a2 Cyp4b1 Cyp4f1 Cyp4f6 D7ZEM2 Daam1 Dact2 Dcph1 Dctpp1 Dcun1d4 Ddc Ddhd2 Ddit3 Ddx27 Ddx6 Ddx60 Decr2
Dennd2d Dgkd Dgkq Dhcr7 Dhrs3 Dhx37 Dhx58 Diaph1 Dio1 Dipk1a Dipk1c Dlg3 Dnaaf9 Dnaja1 Dnaja3 Dnajb11 Dnajb2 Dnajc3 Dnph1 Dock6 Dock7 Dpcd Dph3 Dpp4 Dpp8
Dpy19l3 Dpy19l4 Dpyd Dpys Drc3 Drp2 Dstl1 Dtx3l Dtx4 Duoxa1 Dus4l Dusp1 DYNLT1A Dynlt3 Eef1akmt2 Eef1b2 Eef1d Eef1g Efna5 Ehbp1 Ehd4 Ei24 Eid1 Eif1a Eif1ad
Eif2b5 Eif3d Eif3g Eif3i Eif3k Eif3m Eif4ebp1 Eif4ebp3 Elmo3 Elof1 Elovl5 Emg1 Enc1 Eng Enoph1 Enpp1 Enpp2 Enpp3 Enpp5 Eola1 Epcam Ephx1 Erc1 Ero1a Esrra
Esrrg Ets2 Exoc3 Exog Exosc2 Extl1 F8 Faap20 Fabp12 Fabp4 FAM149B Fasn Fbxl20 Fbxo27 Fchsd2 Fdx2 Fech Fen1 Fev Fgfr3 Fgfr4 Fggy Fgr Fhod1 Fig4
Fkbp11 Fkbp4 Fmo1 Fmo4 Fmo5 Foxn3 Foxp4 Frk Frmpd4 Frrs1 Fstl1 Ftcd Fxyd1 Fyb1 G6pc2 Gabbr2 Gadd45a Galnt11 Gar1 Gas5 Gas6 Gatb Gbp7 Gcdh Gck
Gckr Gdf11 Gdf15 Ggt1 Gja4 Glcci1 Gle1 GM20498 Gmcl1 Gmds Gmpr2 Gna14 Gnrhr Gpat4 Gpatch4 Gpbp1 Gphn Gpld1 Gpnmb Gpr155 Gprc5c Gramd4 Grb10 Grb14 Grpel2
Gsap Gstk1 Gsta3 Gsta4 Gstm3 Gstm4 Gstp1 Gtf2h5 Gtf2i Gtf3c1 Gtpbp2 Gucy1b2 Gucy2c Gulo H19 Hacl2 Hadha Hagh Hamp Hao1 Hao2 Haus7 Hdac1 Hdac2 Hdac6
Hdc Hdhd3 Hebp2 Heca Helz2 Herc3 Herpud1 Hes6 Hexim1 Hgsnat Hif1a Hmgcs2 Hmox1 Hoga1 Homer1 Hpn Hsd17b10 Hsd17b2 Hspb9 Htra1 Hyal3 Hycc2 Hyi Hykk Ibtk
Ica1 Icoslg Id1 Ifgga2l1 Ifi44l Ifih1 Ifit3 Ifrd1 Ifrd2 Igf2bp3 Igfals Igfbp1 Igg-2a Igip Igtp Il17ra Il1r1 Il1rn Il6r Impa1 Impdh2 Inhba Inhbc Inhbe Inmt
Ino80c Inpp5b Inpp5f Insig2 Ipo11 Ipo7 Irf3 Irf7 Irf9 IRGM1 Irgm2 Irs2 Irx3 Isoc1 Isy1 Isyna1 Itga1 Itga6 Itgav Itgb3bp Ivd Jkampl Jun Junb Jup
Kank1 Kat2b Kcnj8 Kctd11 Kctd15 Kdr Khk Khnyn Kiaa0040 Kif3a Kif3b KIS2 Klc4 Klf11 Klf12 Klf4 Klf6 Klhl7 Klhl9 Krt18 Krt87 Kynu Lactb Lama2 Lamp2
Ldaf1 Ldhb Ldhd Lepr Letm1 Lgals3 Lgals3bp Lgals9 Lgmn Lgr4 Lgsn Lima1 Lims2 Lipc Llgl2 Llph Lman2l Lmo4 LOC100909675 LOC100910524 LOC100911534 LOC100911553 LOC100912143 LOC100912151 LOC102546432
LOC102547700 LOC102549726 LOC102551963 LOC102553732 LOC102554026 LOC102556004 LOC102557354 LOC102557498 LOC103690347 LOC500013 LOC501038 Lox Loxl2 Lrig1 Lrp1 Lrp2 Lrp5 Lrp6 Lrrc28 Lrrc51 Lrrn4 Lsm1 Ltbp4 Ltn1 Lurap1l
Ly6e Lysmd1 Lyst Mab21l3 Maff Mal2 Mamdc2 Manf Maob Map2k6 Map3k20 Map3k3 Mapk1ip1l Mapk1 Masp2 Mavs Mb21d2 Mccc1 Mccc2 Mcrip2 Mdfic Mdn1 Me1 Meis1 Mical2
Micu2 Mid1ip1 Midn Mims2 Mindy1 Mindy3 Mink1 MINUTE Miox Mix23 Mkrn1 Mlh3 Mllt3 Mlxipl Mmp12 Mmp19 Mms22l Mmut Mnd1 Mocs1 Mpdz Mpeg1 Mphosph6 Mphosph8 Mppe1
Mreg Mro Mrpl17 Mrpl9 Mrps18b Mrrf Mrto4 Msra Msrb2 Mt2 Mterf2 Mtfr1 Mthfs Mtmr3 Mup4l1 MUP8 Mx1 Mx2 Mybbp1a Mybl1 Myc Mycbp2 Myl12a Myo7b Naa10
Nabp1 Nadk Nap1l1 Naprt Narf Nat2 Nat8f4 Nceh1 Ndrg2 Ndufv3 Necab2 Nectin2 Nectin3 Neurl3 Nfib Nhej1 Nid2-ps16 Nim1k Nisch Nle1 Nlk Nln Nme2 Nnt Nod1
Nol3 Nol8 Nop16 Nopchap1 Nos3 Nox4 Npas2 Slc66a2 Nqo2 Nr1h3 Nr2c2ap Nr3c1 Nr5a2 Nrep Nrg1 Nrp1 Nrp2 Nsa2 Nsdhl Nt5dc1 Nt5e Nucleolin Nudt12 Nudt4 Numb
Nupr1 Nxpe2 Nxt2 Oaf Oas1a Oaz2 Obp3 Ogdh Olfml1 Olr59 Oplah Opn3 Orc6 Omd Osbpl1a Osbpl3 Osbpl9 Otub2 P2ry1 Pa2g4 Pabpc1l2a Pabpc4 Pak1ip1 Pald1 Pals2
Pamr1 Pank1 Pank3 Papss2 Paqr7 Paqr9 Parp12 Parp14 Parp4 Parp9 Patj Pbxip1 Pcbp3 Pcca Pcdh17 Pck2 Pcmtd1 Pcmtd2 Pcnx1 Pcyt2 Pdcd4 Pdcd7 Pde7a Pdgfa Pdk1
Pdk2 Pdk4 Pdp2 Pelo Per1 Pex13 Pex19 Pex5 Pf4 Pfkfb1 Pfkfb3 Pggt1b Pgm1 Phf20l1 Phgdh Phldb2 Phtf1 Pik3c2g Pik3c3 Pik3cb Pik3r1 Pip4k2b Pira2 Pkd2 Pklr
Pla1a Pla2g12a Pla2g2a Plaat3 PLAC9A Plaur Plbd2 Pld1 Pld4 Plek2 Plekhb1 Plin3 Plk2 Plppr3 Pls1 Plxnb2 Plxnd1 Pm20d2 Pmepa1 Pmp22 Pnkd Pnp Poglut3 Pold2 Polr1c
Polr1d Polr1f Polr3g Popdc2 Poteml2 Ppa2 Ppfibp2 Ppia Ppid Ppm1k Ppox Ppp1r15a Ppp1r37 Ppp1r3b Ppp2r2d Ppp2r5e Ppp4r2 Ppwd1 Prcd Prelp Prkaa2 Prkaca Prkcz Prkra Prmt3
Prodh1 Prps1 Prr15 PRSS43 Prxl2b Psat1 Psma7 Psmb10 Psme4 Psmg4 Pter Ptgr2 Pth1r Ptms Ptpn6 Ptprd Ptprf Ptprk Ptprs Ptrh1 Ptrh2 Pxdc1 Pxdn Pygl Qsox2
Qtrt1 R3hdm2 Rab30 Rab7a Rabep1 Rabgap1 Rabggta Ranbp10 Rangrf Rarres1 Rasd2 Rassf1 Rb1 Rbbp5 Rbfox2 Rbl2 Rbm5 Rbm8a Rbp1 Rbpj Rcan1 Rcbtb1 Rcbtb2 Rdh10 Rdh5
Reck Reep5 Rem2 Rfx7 Rgs3 Rhbdf2 Rhobtb1 Rhot1 Rig1 Rin3 Rmc1 Rnd1 Rnd3 Rnf11l2 Rnf151 Rnf19b Rnf213 Rngtt Rpa1 Rpf2 Rpl12 Rpl14 Rpl18a Rpl22 Rpl23a
Rpl26l1 Rpl27 Rpl34 Rpl6 Rplp0 Rplp2 Rprd1a Rps15a Rps24 Rps3 Rps5 Rps8 Rrp1 Rrp12 Rrp9 Rsl24d1 Rsrp1 RT1-Ba Rt1-ec2 RT1-S3 Rtn4rl1 Rtn4rl2 Rtp3 Ruvbl2 S100a8
S100a9 S100pbp S1pr1 Sacm1l Samd4b Samd9l2 Saraf Scd Scfd2 Scrn3 Sdad1 Sdc2 Sdf2l1 Sec14l2 Sec16b Sec24c Selenoh Selenoi Selenok Selenom Selenos Selenot Sema3c Sema4g Senp7
Sepsecs Serf1 Serpina3l Serpina3m Serpina4 Serpina6 Serpina7 Serpinb6a Sertad2 Sez6 Sfrp1 Sfxn5 Sgf29 Shc4 Shpk Siae Sidt2 Sigirr Sik2 Sik3 Sin3b Sirt5 Slc10a2 Slc12a7 Slc13a4
Slc17a4 Slc19a2 Slc22a18 Slc22a23 Slc22a25 Slc22a30 Slc22a7 Slc22a8 Slc23a2 Slc25a23 Slc25a44 Slc25a48 Slc26a1 Slc27a1 Slc29a1 Slc2a5 Slc30a10 Slc30a3 Slc31a1 Slc35a3 Slc35b3 Slc37a4 Slc38a3 Slc39a3 Slc39a8
Slc3a2 Slc43a1 Slc45a3 Slc46a1 Slc4a4 Slc60a2a Slc68a1 Slc6a12 Slc6a6 Slc71a2 Slc7a1 Slc7a11 Slc7a14 Slc9a6 Slco1a6 Slco2a1 Slco2b1 Slfn3 Slfn5 Slpi Slx1b Smap2 Smarca2 Smc6 Smim1
Smim22 Smlr1 Smpdl3b Smtnl2 Smyd5 Snrpa Snrpd2 Snrpd3 Snrpf Snx10 Snx11 Snx12 Snx19 Sod3 Xdh Sorl1 Sox7 Spata13 Sphk2 Spink1 Spire1 Spon2 Sppl2a Spsb1 Spsb4
Sptbn2 Srek1 Srsf1 Ssr4 St8sia1 St8sia3 Stag2 Stard10 Stard5 Stat1 Stat2 Stat5b Stfa2l2 Stil Stk16 Stxbp6 Sult1a1 Sult1c2a Sult1c3 Sult1e1 Sult2a2 Sult2b1 Suox Swt1 Syndig1
Syne2 Taf1d Tafa1 Tafa2 Tamm41 Tap2 Tbc1d31 Tbcel Tceal9 Tcirg1 TCPM1 Tdrd7 Tek Tent5a Tesk2 Tfap4 Tgfbi Tgif1 Thnsl1 Thrsp Thumpd1 Timm8a1 Timp3 Tiparp Tjp1
Tjp3 Tkfc Tlcd3a Tma16 Tmbim6 Tmed3 Tmed9 Tmem106b Tmem120a Tmem123 Tmem135 Tmem147 Tmem150a Tmem179 Tmem260 Tmem47 Tmem53 Tmsb15a Tnfaip3 Tnfrsf12a Tnfrsf21 Tnfsf13 Tnik Tom1l2 Tomm20
Tor1aip2 Tp53inp2 Tpcn1 Tpm3 Tppp Tpst1 Trak1 Trappc12 Trappc9 Trhde Trib3 Trim14 Trim2 Trim24 Trim26 TRIM34B Trim5 Trmt1l Trmt6 Tsc22d1 Tsc22d2 Tsc22d3 Tspyl4 Ttc23 Ttpa
Tubb1 Tubb6 Tut7 Txnip Uba7 Ubash3a Ube2i-ps4 Ube2s Ubr1 Ubr2 Ubxn4 Uck2 Ugt2b1 Ugt2b7 Ulk2 Umps Unc5b Upf2 Urad Usf3 Usp18 Usp24 Usp38 Utp14a Vamp4
Vdac2 Veph1 Vldlr Vps26a Vps41 Vxn Wdr11 Wdr74 Wdtc1 Wee1 Whr1 Wwp2 Wwtr1 Xiap Xk Xkr8 Xpo7 Xylb Xylt2 Yeats4 Yipf4 Ywhab Zbtb20 Zbtb43 Zdhhc19
Zdhhc23 Zfas1 Zfc3h1 Zfp260 Zfp354a Zfp420 Zfp467 Zfp664 Zfp68 Zfp703 Zftraf1 Zmiz2 Znrd2 Zscan5b

Set: 7d ETH
